# YAP1 KD human GSE61989 sample 2588

Organism: Homo sapiens
Source: Enrichr library Gene Perturbations from GEO
Set type: genes differentially expressed after knockdown, knockout, mutation or overexpression of the named gene
Resource: http://www.ncbi.nlm.nih.gov/geo/

Up-regulated or higher (216):
NT5E, SAMD9L, PGM2L1, ANKRD52, RALA, STARD8, PTPRM, ZNF117, TNFSF18, ACTA2, LRRC32, GPAT3, PLD1, ZNFX1, SULF2, PRCP, CHN2, CDC42EP2, PKD1L1, RNASEL, IRF9, BAK1, ARMCX1, RIGI, CLDN12,
TNFRSF10B, PLAC8, CTSL, CCND2, KLHL6, EPHA4, RNF125, SERINC2, ITGB4, SESN3, SPATA18, FBXO33, DENND1B, STRADB, COLGALT1, SLC35D2, VWF, BHLHE40, ADGRF5, ANKRD46, KANK3, CXCL10, IFI44L, IFITM1, MARCHF3,
THSD4, TFPI2, FRS2, PLEK2, LIPG, MGST2, CDR1, IFIT1, IFIH1, ABCC2, DUSP4, IGF1R, PRKAB2, TGFBR2, TMEM87B, C3AR1, SESN1, GSDMB, RRAGB, DCP2, KIAA0040, IFI6, SERPINB1, RAB11FIP2, TAP1,
PRKCD, TP53INP1, WFS1, DYSF, TNFRSF21, PLEKHB2, CCRL2, ANGPTL4, ST8SIA6, LINC02915, EDA2R, ACER2, RORA, WDR37, PIK3R2, LONRF1, LNPK, NOSTRIN, PDE2A, ICAM1, SLC4A7, OAS2, DIAPH2, FRMD3, TCP11L2,
BMP2K, GTF2B, XAF1, PNPLA3, SLC2A12, DYNLT5, PRKAB1, NID2, ATP6V1D, CPA4, LHX6, SLC17A5, INSIG1, TNFRSF10D, TMC7, TLR6, PLXNA1, DICER1, SLC16A13, IL1A, PHF10, ETV1, IFI44, HIPK3, CD82,
ADAMTS9, NADSYN1, RAMAC, TMEM144, TNRC6B, FAS, MAPK6, RHOBTB1, OAS1, ROPN1L, NBEAL2, ANKRA2, TPCN1, ACOX2, RASGRP3, GRPEL2, DNAAF9, ORAI3, TFEC, KBTBD8, SH3TC2, ACSL5, TRIB1, ABCC5, FAM222B,
APLN, ADCY4, SFT2D1, MKNK2, PLAG1, LYN, TCIM, AK5, TNFSF15, PLEKHG1, PIK3R1, GDPD5, FBXL13, KCTD13, PLXNB2, ERO1A, KLHDC8B, KLF13, HID1, NEK3, FLRT3, HERC6, IAH1, PUDP, CHD7,
SPRED1, ZNF610, TLL1, PLA2G15, COL4A1, MX1, KDR, ZNF860, LOC388022, ARRB1, TNFSF4, SLC66A3, CXCL11, IL32, PCDH12, SLC39A6, DUSP5, PRRG1, SLC2A3, LMBR1L, HMGCS1, VCPKMT, HOXB8, ASB13, PDCD1LG2,
PLSCR4, CDC37L1, CEACAM1, ZNF792, FAM171A1, FGF16, IFI27, GMFG, ZNF750, CLN8, NDRG1, CASTOR1, SLC46A3, EGFR, LY75, HTATIP2

Down-regulated or lower (384):
DHRS9, ENPP4, FANCI, H3C8, CERS6, HAUS4, MCM5, RSRC1, HELLS, SNORD4B, NEK2, GPATCH1, SLFN11, MGARP, NRG1, CAMK2N1, EIF2AK1, H2AC17, PI4K2B, C8orf33, RPS6KA5, RTTN, HPSE, ANOS1, KIF24,
ZNF322, ISG20L2, EEIG2, H1-1, RRS1, ESCO2, GINS1, HASPIN, H2BC3, H1-2, MMGT1, PCLAF, FAF2, CLU, KIF18A, TGFB2, KCNJ2, ENO2, MCM8, SHMT2, THAP12, FAM120C, ARL6, RBBP4, TCF19,
SNORD26, UBE2S, NCAPH, ZNF512, KIF20B, GINS4, ZNF32, PDE3A, SPAG5, BLM, WDR76, RIMS2, PEX2, BARD1, ZRANB3, TIAM2, FGD4, CHAF1B, TIMELESS, KRT80, SNX30, CDCA7, SNORD50B, RFC4, PKP2,
CDC7, SNHG1, SULF1, ZMAT2, GK, TMEM237, EMG1, FAM111B, RFC5, CENPW, XRCC2, AMPH, WWC3, LRCH2, MEOX2, BRCA2, JKAMP, RGS4, CENPA, NCAPD3, EXOSC2, TMT1A, TOX, TCF3, DEK,
GTSE1, TCOF1, GINS3, CRYBG1, SNORD12C, QTRT2, DSCC1, SHC3, SMC2, SGMS2, NAP1L5, FANCC, DEPDC1B, FAM161A, SHISA3, TEX30, NEXN, DNA2, ARMCX2, MNS1, RAB12, STEAP2, GOLPH3L, PIP5K1A, C12orf43,
DAW1, MGP, IRF6, TMTC1, CEP128, EZH2, ZWINT, UXS1, KIFC1, INHBA, USP37, POLE2, ZNF35, ERCC6L, RAP2A, ZNF271P, RAD18, SGO2, PAK1IP1, CCNE2, MRPL18, SH3BGRL2, PNMA2, UHMK1, LMNB1,
ZNF362, SNORD27, ALG11, POLA1, WBP1L, B4GALT6, NRK, FAM174B, BBX, DLEU2, ZGRF1, ZHX1-C8orf76, H2AC7, BRIP1, NUP54, GDF6, PSMC3IP, CASP8AP2, FST, ZDBF2, ZNF286A, P2RX7, PPIH, RPSAP52, ARRB2,
FPGT-TNNI3K, SKP2, SMCO4, BMI1, SLC35A3, H4C4, CDCA8, SORT1, TIPIN, SLMAP, CIP2A, CENPI, CMSS1, RABGEF1, SLIT2, RSPO3, MCM10, MRTO4, ZNF487, OTUD6B, C6orf62, COMMD2, PI4K2A, ORC6, H3C2,
C4orf46, EXO1, SERTAD4, CDC25C, SLC43A3, SAMD15, CDT1, POLR1G, TOP1, MCM4, BRCA1, CCDC125, UBE2T, TBC1D5, ELMOD1, ARHGAP20, DTL, CDCA7L, MRPS27, C5orf34, MYBL1, GPR39, MCM6, SNRNP27, CENPU,
MAL2, CDCA5, HTR1B, UNG, SNORD77, POLQ, GUCY1B1, MAP1A, PITPNB, FNTB, CHAF1A, ID2, CIPC, TMED8, SNORD14E, SEMA6D, RAD54L, H1-5, MLLT3, INTS13, CDC6, H2BC10, PCDH10, FBXO32, PNMA1,
SNORD30, POLA2, UBE2C, COMMD8, DCLRE1B, KIF14, CIAO2A, LRRC47, H3C7, RUNX1T1, WDR82, CEP78, ATAD5, RFC1, ARHGAP11A, MGC24103, CBX6, RPL7L1, TMPO, MIR31HG, FIBP, TMEM268, PTX3, HK2, SLC30A3,
TXNIP, OAZ2, E2F8, POP7, PRIM1, MND1, CFAP418, MCM2, MYEF2, COQ5, CYP2U1, SNORD22, PRIM2, DSE, ORC1, NEMP1, CCDC88A, RAD54B, MMS22L, AIF1L, MYRIP, SNORD25, DNMT1, PIM1, PCDH18,
ALKBH8, TFAM, H2AC21, ATAD2, CDCA2, COL12A1, BNC2, SNORD28, FGF5, GPATCH11, H2AC4, POGLUT3, PCNA, MED1, CPAP, DSN1, OTOGL, AS3MT, FEN1, MTBP, ATF5, MRPS9, SNORD14C, SNORD52, CCDC34,
WDHD1, SECISBP2, HAUS1, ACKR3, FAM149B1, DEPP1, WBP11, H4C2, COBLL1, CDC45, SCRN3, DFFA, BAZ1B, KCTD14, PLXNA4, S1PR3, RFWD3, YAP1, GLRX5, MIS18A, TRIP13, VAPA, IRAK1, ZNF664, NSF,
EIF5B, TAF9B, HJURP, TCAF1, CENPE, PKMYT1, PPIL3, GINS2, STIL, RALBP1, C6orf89, PHGDH, FANCB, PPP6R1, MRPL9, PBK, CLSPN, CHML, MINPP1, LRRC17, H3C12, KANSL3, NAXE, C19orf48P, RTKN2,
SLC7A2, SGO1, CCDC6, ZNF37A, EMP2, ACKR4, RAD51AP1, TIMM50, ABCA6

Study: GSE61989
